Gene set: LJP005 HA1E 24H-PHA-665752-3.33
Species: Homo sapiens
Database: Enrichr library LINCS L1000 Chem Pert
Set type: genes differentially expressed after treatment with a drug or compound
Resource: https://clue.io/

Up-regulated or higher (36):
- ADIRF (adipogenesis regulatory factor)
- AGR2 (anterior gradient 2, protein disulphide isomerase family member)
- AKR1C1 (aldo-keto reductase family 1 member C1)
- AKR1C2 (aldo-keto reductase family 1 member C2)
- AKR1C3 (aldo-keto reductase family 1 member C3)
- ARL4C (ARF like GTPase 4C)
- BHLHE41 (basic helix-loop-helix family member e41)
- CD36 (CD36 molecule (CD36 blood group))
- CHEK2 (checkpoint kinase 2)
- CHST15 (carbohydrate sulfotransferase 15)
- CRYBG1 (crystallin beta-gamma domain containing 1)
- CYP1B1 (cytochrome P450 family 1 subfamily B member 1)
- DKK3 (dickkopf Wnt signaling pathway inhibitor 3)
- ENPP2 (ectonucleotide pyrophosphatase/phosphodiesterase 2)
- FCGRT (Fc gamma receptor and transporter)
- GATA2 (GATA binding protein 2)
- IGFBP2 (insulin like growth factor binding protein 2)
- IL1R1 (interleukin 1 receptor type 1)
- IL1R2 (interleukin 1 receptor type 2)
- INPP4B (inositol polyphosphate-4-phosphatase type II B)
- JADE2 (jade family PHD finger 2)
- KCNJ2 (potassium inwardly rectifying channel subfamily J member 2)
- MME (membrane metalloendopeptidase)
- NID2 (nidogen 2)
- PFKL (phosphofructokinase, liver type)
- PIR (pirin)
- PPP3CA (protein phosphatase 3 catalytic subunit alpha)
- RPP38 (ribonuclease P/MRP subunit p38)
- RPS4Y1 (ribosomal protein S4 Y-linked 1)
- SATB1 (SATB homeobox 1)
- SERPINE2 (serpin family E member 2)
- SLC7A11 (solute carrier family 7 member 11)
- SQOR (sulfide quinone oxidoreductase)
- ST6GALNAC2 (ST6 N-acetylgalactosaminide alpha-2,6-sialyltransferase 2)
- SULF1 (sulfatase 1)
- USP6NL (USP6 N-terminal like)

Down-regulated or lower (32):
CDKN1B, CAPN2, PRPF4, ANXA3, KRT7, PDLIM5, UAP1, CYCS, PLS3, AMOTL2, CLIC4, VAT1, TUBB6, PCLAF, PGAM1, HES1, DUSP1, PLAGL1, SLC19A2, TFDP1, CCN1, FKBP1A, TUSC3, PFKP, FERMT2,
COPA, CXCL8, ANXA2, ATP6V1D, ANXA2P2, BTG3, GAS1
